ATG4D
Homo sapiens, CM4AI KOLF21J CRISPRi Gene Perturbation Atlas, Harmonizome

Up-regulated genes (215):
FRYL NKX3-1 C11orf91 FBXO47 PLA2G5 RPS6KA2 PHTF2 AMH SLC2A5 OR2A2 PCDHA1 UPK3BL2 TGM4 SLC44A1 FSIP2 CNOT12 CCDC166 SERPINB3 BMX CHRM4 EPO FCER2 CC2D2B CSTA CEACAM21
PRR20G RGS21 RBM3 CELA3A GRIA2 OR10A3 CLEC1A KCNE1 PGA3 KRTAP12-1 HVCN1 LOC112694756 C1orf141 GNAT3 KRT222 GPR55 SOX5 RAX2 ABRA LCN10 OR51A4 CABP7 SPATA31A1 C1QL2 ZNF366
PPP3CA TNKS2 ADAM2 NDP FAM90A26 IBSP LRIT3 NR0B1 ANKRD1 SLC12A3 ANGPTL6 SEZ6L2 CXorf58 CELF3 WDR31 CMTM5 PAX6 LOC114841035 SIRPG ASTL EPN1 CNGA4 FGD2 PILRB ANKRD23
HPRT1 IL34 STRA8 PFKP PHACTR3 ABCA4 CCDC88B MMP28 DES C9orf152 SLC6A17 BNC2 PRDM7 PCDHB11 SOX18 TUBB8 SLC22A3 CDKN2B IZUMO3 PCDHA8 KLK4 CLCN1 PPFIA2 DUSP9 GC
CLEC5A PNLIP SLC9C2 FAM9C GBP6 ZAR1L SBSN DLK2 OSR2 SEPTIN6 SYCP2 LRRC74B GPR52 COL19A1 MC5R SERPINA12 NT5C1B OCM CIMIP2A PSMA8 DLX5 MYH7 IGFL3 LBX2 NFILZ
SPDYE11 OAS1 ACVRL1 INO80D GSN USP17L2 PEX5L DDB1 REP15 CFAP65 FBXO40 TPRX1 PFN4 SULT2A1 NEURL3 SCRT1 KCNS2 SFXN3 JCHAIN TAMALIN MYPN PTPRQ TAS2R1 PRRC2B ERMN
TEKT2 ZNF132 FGF7 RGSL1 TDRD9 EFCAB3 APOD EIF3CL IRF5 CD5L OR11H4 INTU PDCD1LG2 C3AR1 RAD23A KRT86 ANGPTL3 LYSMD2 SFTA2 TNIP3 PLA2G2D RBM44 ZNF705A CD8A SLC38A3
FUT6 SPINT4 TRIP11 OXGR1 GOLGA6D HSD3B7 SLC10A7 NMBR ENO4 ZNF585A PKLR SLC4A2 TMEM204 ADAT3 DNAH12 TMPRSS12 PARVA FIGN ERCC1 KLHL25 IMPG1 RTL8C ATP13A5 CTSF PTP4A1
KIRREL2 HOPX GMIP ABCG4 AGR3 DPEP2 SRGN DNAJB13 SLC9A3 PENK DBX2 IL26 ARL13A CAMP TLE7
